SMO knockdown 96h HA1E
Homo sapiens, Enrichr library L1000 Kinase and GPCR Perturbations

Set type: genes differentially expressed after knockdown, knockout, mutation or overexpression of the named gene
Resource: https://clue.io/

Up-regulated or higher (300):
PHF24, TMEM143, TBC1D8, COLEC10, URB1, ISOC1, GCG, PNRC1, SAMD14, PTPRS, BTF3, SMAD6, APOL2, ENTPD5, CIITA, MKRN7P, GAPDH, COXFA4, ESRRA, PDZD2, ACAN, RPS2, PSG4, SLC22A13, PPFIA2,
CPM, LANCL1, RAPGEFL1, MAFK, DLK2, ADGRE3, NR5A1, HRH2, SHBG, PLEKHG3, ACTN3, GFOD1, RREB1, LAMA3, IKBKB, PMCH, CAB39L, ACADSB, CDH5, IFNA2, UGT2A3, WIPF2, CASQ2, HSD3B1, CSRP3,
LOC441204, INCENP, SMR3A, HOOK1, CASQ1, NR1H4, PDGFB, DRICH1, PCOLCE2, ROBO4, SARDH, INHA, RGS3, MAPKBP1, BET1L, NOX3, ISG20L2, COBLL1, C5, LOC79999, SPACA1, POLH, GSTT4, NNAT, DIO3,
LRRC37BP1, CNKSR1, TLL2, CYLD, AXIN1, KRT12, SOCS1, TEDAR, TRIM8, DTNA, MUC8, RPS21, CUL3, MRPL22, ANGEL1, POLI, STARD8, PECR, STAM, ADAM18, MLLT10, SPAG16, FBXO24, MTERF4, TRABD,
PHLPP2, FABP2, PHLPP1, ATF7IP, TMEM53, SHANK1, RELA, TCTA, AK1, PREX2, RHBDL1, LDHC, IDI2-AS1, CCNT2, PRX, DLG5, E2F8, DNAH7, DIAPH3, TCP1, FEZ2, TBC1D22A, SLC38A12, SART1, WRNIP1,
SYNPO2L, ZNF14, TTPAL, TEX28, CST5, EEA1, EDRF1, CARD8, C13ORF41, PCDHB8, ATP2A1, BCOR, DCTN6, SLC5A5, SERF2, GNRH1, MYH1, TBCA, ATP8B2, CACNA1G, LOC100294145, KIAA0087, UQCRC2, CSTA, HTR1F,
ART4, IFNA6, PSMD4, COX17, LPAL2, UBOX5, NUBP1, CALD1, RARB, ATP2B3, TAF4, OPN1SW, CDK13, TOMM70, ACYP2, SPTLC2, TMEM212, POLR1C, NACA4P, EXO5, NOVA2, FH, ANGPT4, CACNA1S, FAM182B,
APOBEC3G, FDFT1, ALPI, RASSF7, LOC100130741, LOC100130331, ALPL, PPP2R5D, CBL, NFKBIE, RBBP7, KLHL28, EPCIP, ITGB1, ZP2, FOXG1, CDH19, ETAA1, KRTAP4-7, TMLHE, HTN3, DMC1, PRDM1, FAP, DEFB126,
PRDM12, HSPA1A, CAPN15, PTGER2, ATP1B4, GPR4, ZNF277, ZNF205-AS1, KRT8P12, DGCR5, PIGO, KLHL36, IGKV1-5, N4BP3, BZW2, IL17B, SLC16A7, GABRA2, PFN1, AVPR2, LIMK2, CRYBA1, EPHB1, PRKCH, TEKT2,
ELOVL5, ACSM1, GGTLC2, DLGAP1, ZNF764, MRPL39, RPL23AP7, NR5A2, RGP1, SLC6A3, RPGR, GABRR1, ALDOAP2, CDO1, FGF22, LCMT2, PPP2R2B, MAP3K9, DOCK5, ACTR3B, LETM1, LCN1, ATP13A1, MSH3, TEX13B,
MRPS15, C1orf21, WDR45, SGSM3, SSUH2, TRRAP, GEMIN7, WFDC8, SOS2, CDC42EP2, ACVR1B, SRSF8, TEX41, PPP1R3A, MAFF, WDR91, STX12, UBL5, RPAP1, ITIH3, LPCAT3, DHDDS, MT4, MMP20, GRIK3,
SOX14, RORC, PLXDC1, CBLB, NPIPB3, COX7A2L, YIPF4, ADRA1A, B3GALT1, AGGF1, FOXJ2, APOBR, DDC, NOS2, RPL7, IFNA1, DAZAP1, KCNK13, NFKB2, TRDN, SV2C, MAP2K6, PLA2G15, TMEM238L, GART

Down-regulated or lower (300):
AANAT, ABCC9, ABI2, ACAP1, ADAM10, ADAM23, ADNP2, AGAP2, AGBL5, AHCYL1, ALG6, ANXA13, AOPEP, APOE, ASAP3, ATG2A, ATP2C1, ATP9A, AURKC, AUTS2, BABAM1, BAIAP2, BASP1, BEND5, BFSP2,
BIRC5, BMP10, BMS1, BRF1, BRINP1, BRWD1, C11orf21, CACNA1F, CANX, CAPG, CAPN5, CASR, CC2D1A, CCDC28A, CCDC33, CCNB1, CDH15, CDH18, CDK17, CDK5R1, CELF1, CEP162, CFAP70, CHRNA3, CHRNA9,
CLCN4, CLDN18, CLTC, CNTLN, COASY, COMMD8, CPLANE1, CPLANE2, CRYBB3, CRYGC, CST8, CTNNA3, CUL5, CUL9, CYB5B, CYP2A13, CYREN, DBR1, DCAF10, DDX31, DGKE, DNAAF8, DNAJC11, DNM1, DOP1A,
DPYS, DSTYK, DYRK1A, ECE2, ECHDC1, EEF1G, EHMT2, EIF4H, EPHB4, EPOR, ERP44, EVC, FAM50A, FCHSD2, FGF6, FIRRM, FKBP9, FOXA2, FOXN1, GABRA6, GAREM1, GATAD1, GDF2, GDF3, GEM,
GID4, GLP2R, GLRA1, GNAT1, GOLGA8G, GP9, GPR135, GPR65, GRB10, GRM1, GSTCD, H3-3B, HDHD3, HNRNPC, HPSE2, HRH3, HTR1A, HTR1B, HTR7P1, HTT, ICE1, IER3, IL21, INHBA, INTS14,
ITGA2B, ITGB1BP1, IVL, JAK2, JPT2, JUN, KANSL2, KCNA3, KCNA6, KCNC1, KCNE1, KCNH1, KCNH4, KDM4B, KLF6, KLRG1, KMT5B, KREMEN2, KRT33B, KRT84, LARGE1, LAX1, LCP1, LDLR, LIM2,
LINC01565, LLGL1, LOC100131510, LOC100505650, LRP12, LRP2BP, MAP4K2, MAP4K4, MAP6D1, MECP2, MED13, MED8, MPPED2, MRPL4, MRPS2, MTMR2, MVB12B, MYCL, N4BP2L1, NAGLU, NBR1, NEFH, NKG7, NLK, NME1,
NPHS1, NPVF, NR2C1, NR6A1, NRF1, OR10H2, OR1D2, ORC4, OSGEP, PAOX, PAPPA2, PARD6A, PARK7, PARVA, PDE6G, PELI2, PGAP1, PGGHG, PHAF1, PIERCE1, PIK3CB, PIK3R3, PKD2, PKD2L1, POU6F1,
PPP1CB, PPP2R3B, PPP4R2, PRKAR1B, PRR13, PRR14L, PRSS1, PRSS50, PSD, PSEN2, RAB3IL1, RAMP2, RAX, RBM26, RCOR3, REXO4, RFC3, RHOBTB1, RND2, RNF122, RPA4, RPL19, RPL30, RPS12, RPS13,
RPS4X, RSPH14, RSRC2, RUNX2, RXFP3, SAA3P, SCARA3, SEC31A, SEL1L, SEMA3E, SENP7, SEPTIN2, SKA1, SLC14A2, SLC27A5, SLC2A11, SLC5A2, SLC5A3, SLC6A2, SLC7A8, SMARCA4, SMYD5, SNX1, SOX21, SOX3,
SOX4, STOML2, STXBP6, SULF1, SUMO1, SURF2, SYK, SYNGR4, TBC1D10B, TBC1D19, TEX11, THAP11, THSD7A, TINF2, TLR4, TM4SF20, TMEM185B, TMPO, TMX4, TNK2, TRIM17, TRIM45, TRIM62, TRIP13, TSN,
TSPY1, TSSK1B, UGGT2, UPF3A, USP19, USP24, VEZF1, YIPF1, ZAP70, ZDHHC8BP, ZFP30, ZNF132, ZNF208, ZNF22, ZNF33B, ZNF350, ZNF358, ZNF419, ZNF528, ZNF544, ZNF606, ZNF614, ZNF692, ZNF778, ZRSR2
